Organism: Homo sapiens
Source: Enrichr library LINCS L1000 Chem Pert
Set type: genes differentially expressed after treatment with a drug or compound
Resource: https://clue.io/

Up-regulated or higher (95):
GUCY1B2, PLXNB1, POU3F2, RFX1, RPL31, SSTR3, SQLE, CDK10, PLSCR2, RPL18, ADH5, AP1M2, ARHGAP33, SLC38A6, NKAPD1, PAX4, ALDH3A2, LAP3, SIKE1, AKR1C1, CD300A, TCF20, SRGN, EEF1D, NOTCH1,
ANGEL2, FLJ42627, RNF34, DNAJC22, HSPH1, DDB2, ERAL1, H2BC4, CASP6, RFPL2, EDA, RIMS2, KIAA0509, PLP1, GTF2H3, FCER1G, COCH, ADA, CLEC7A, PTK2B, PODXL, GRN, ERC2, SLC30A10, ATP6V1E1,
CD84, GNRHR, POP5, CEP104, GADD45B, SRPK3, SPPL2B, ARSL, SERPINB3, SLC14A2, ACVR1, EPS8L2, INVS, PLXDC1, DCK, IL16, DPT, PLCE1, IGHM, RFX5, ZNF629, ECEL1, ITGB4, KCNJ12, JMJD7,
CD40, BIRC2, SLC35E2A, LOC100499177, CPD, PLXNA1, CAT, PLVAP, EIF5A, C19orf53, CENPC, SLC29A1, RNASEH2A, PDE4DIP, POLR3F, SLC22A1, SPINK2, SLC3A2, AASS, KERA

Down-regulated or lower (16):
- PPID (peptidylprolyl isomerase D)
- LSM14A (LSM14A mRNA processing body assembly factor)
- PAK6 (p21 (RAC1) activated kinase 6)
- ABCF2 (ATP binding cassette subfamily F member 2)
- NABP1 (nucleic acid binding protein 1)
- AKIRIN2-AS1
- ATP2A3 (ATPase sarcoplasmic/endoplasmic reticulum Ca2+ transporting 3)
- COL8A1 (collagen type VIII alpha 1 chain)
- CDT1 (chromatin licensing and DNA replication factor 1)
- CHIC2 (cysteine rich hydrophobic domain 2)
- TLE1 (TLE family member 1, transcriptional corepressor)
- DHRS2 (dehydrogenase/reductase 2)
- CHRNG (cholinergic receptor nicotinic gamma subunit)
- SYNRG (synergin gamma)
- DAXX (death domain associated protein)
- NPAS1 (neuronal PAS domain protein 1)

Gene set: CPC006 RMUGS 6H-arp 101-10.0
